Organism: Homo sapiens
Source: Harmonizome dataset DeepCoverMOA Drug Mechanisms of Action
Set type: drug perturbation
Association: gene-small molecule associations by differential expression of gene following small molecule perturbation
Measurement: protein expression by mass spectrometry

High expression (100):
- KMT5C (lysine methyltransferase 5C)
- TIGD1 (tigger transposable element derived 1)
- FOSB (FosB proto-oncogene, AP-1 transcription factor subunit)
- NRP1 (neuropilin 1)
- TRIM29 (tripartite motif containing 29)
- MT-ND5 (mitochondrially encoded NADH dehydrogenase 5)
- METTL22 (methyltransferase 22, Kin17 lysine)
- SLC41A3 (solute carrier family 41 member 3)
- SERPINE1 (serpin family E member 1)
- TSPAN3 (tetraspanin 3)
- MTUS2 (microtubule associated scaffold protein 2)
- DIPK1B (divergent protein kinase domain 1B)
- WDR90 (WD repeat domain 90)
- STC2 (stanniocalcin 2)
- GJB3 (gap junction protein beta 3)
- MYBL1 (MYB proto-oncogene like 1)
- TWSG1 (twisted gastrulation BMP signaling modulator 1)
- UPP1 (uridine phosphorylase 1)
- COQ5 (coenzyme Q5, methyltransferase)
- GMCL2 (germ cell-less 2, spermatogenesis associated)
- TAFAZZIN (tafazzin, phospholipid-lysophospholipid transacylase)
- TNFRSF21 (TNF receptor superfamily member 21)
- GPRC5A (G protein-coupled receptor class C group 5 member A)
- NPRL2 (NPR2 like, GATOR1 complex subunit)
- IFITM3 (interferon induced transmembrane protein 3)
- ALDH1L2 (aldehyde dehydrogenase 1 family member L2)
- RNF146 (ring finger protein 146)
- GAS6 (growth arrest specific 6)
- RPS21 (ribosomal protein S21)
- VHL (von Hippel-Lindau tumor suppressor)
- COQ4 (coenzyme Q4)
- ACTBL2 (actin beta like 2)
- PRELID3B (PRELI domain containing 3B)
- AKNA (AT-hook transcription factor)
- NIBAN1 (niban apoptosis regulator 1)
- IRAK2 (interleukin 1 receptor associated kinase 2)
- PEX1 (peroxisomal biogenesis factor 1)
- ALG12 (ALG12 alpha-1,6-mannosyltransferase)
- DPY30 (dpy-30 histone methyltransferase complex regulatory subunit)
- CAPN5 (calpain 5)
- PTGES (prostaglandin E synthase)
- B2M (beta-2-microglobulin)
- XIRP2 (xin actin binding repeat containing 2)
- AGPAT4 (1-acylglycerol-3-phosphate O-acyltransferase 4)
- TC2N (tandem C2 domains, nuclear)
- TMEM222 (transmembrane protein 222)
- PNPLA2 (patatin like domain 2, triacylglycerol lipase)
- APOB (apolipoprotein B)
- PLEC (plectin)
- AMACR (alpha-methylacyl-CoA racemase)
- MT1L (metallothionein 1L (pseudogene))
- TMEM14C (transmembrane protein 14C)
- TJP1 (tight junction protein 1)
- CUBN (cubilin)
- FGFR1OP2 (FGFR1 oncogene partner 2)
- HTT (huntingtin)
- SLC6A8 (solute carrier family 6 member 8)
- COL6A3 (collagen type VI alpha 3 chain)
- ETV5 (ETS variant transcription factor 5)
- MCL1 (MCL1 apoptosis regulator, BCL2 family member)
- ARSG (arylsulfatase G)
- SLC20A1 (solute carrier family 20 member 1)
- SOD1 (superoxide dismutase 1)
- XRCC5 (X-ray repair cross complementing 5)
- RBM42 (RNA binding motif protein 42)
- CYP51A1 (cytochrome P450 family 51 subfamily A member 1)
- PTBP2 (polypyrimidine tract binding protein 2)
- RPE (ribulose-5-phosphate-3-epimerase)
- FDFT1 (farnesyl-diphosphate farnesyltransferase 1)
- NDFIP2 (Nedd4 family interacting protein 2)
- RNF19A (ring finger protein 19A, RBR E3 ubiquitin protein ligase)
- HSD11B2 (hydroxysteroid 11-beta dehydrogenase 2)
- SLFN5 (schlafen family member 5)
- SLC25A32 (solute carrier family 25 member 32)
- ALAS1 (5'-aminolevulinate synthase 1)
- ATP23 (ATP23 metallopeptidase and ATP synthase assembly factor homolog)
- PLAU (plasminogen activator, urokinase)
- ZNF114 (zinc finger protein 114)
- PRELID1 (PRELI domain containing 1)
- PABIR1 (PP2A Aalpha (PPP2R1A) and B55A (PPP2R2A) interacting phosphatase regulator 1)
- LRRK1 (leucine rich repeat kinase 1)
- VWA1 (von Willebrand factor A domain containing 1)
- SHANK2 (SH3 and multiple ankyrin repeat domains 2)
- COL13A1 (collagen type XIII alpha 1 chain)
- BCAR3 (BCAR3 adaptor protein, NSP family member)
- ARL15 (ARF like GTPase 15)
- DMGDH (dimethylglycine dehydrogenase)
- LOXL2 (lysyl oxidase like 2)
- MERTK (MER proto-oncogene, tyrosine kinase)
- NQO1 (NAD(P)H quinone dehydrogenase 1)
- MYL3 (myosin light chain 3)
- ENTR1 (endosome associated trafficking regulator 1)
- C11orf68 (chromosome 11 open reading frame 68)
- C15orf61 (chromosome 15 open reading frame 61)
- CDC42SE2 (CDC42 small effector 2)
- MT2A (metallothionein 2A)
- ISG15 (ISG15 ubiquitin like modifier)
- CCDC57 (coiled-coil domain containing 57)
- FOSL1 (FOS like 1, AP-1 transcription factor subunit)
- HINFP (histone H4 transcription factor)

Low expression (98):
PEX12 KIF27 TGOLN2 ACTN3 AURKAIP1 BTBD8 TSPAN31 EFCAB14 ZNF205 TMEM98 JMJD8 CPD CTSV SLC10A4 ATMIN FBXL15 PTPRB CCDC9 SULF2 FN3K SNTA1 SON ZDHHC2 IFFO2 ZRANB1
GPR108 MED12L FBXW2 LIPA AUNIP TP73 NAAA ZBTB14 ASTE1 SPIDR RNASET2 NAT9 TIPE1 FTL SLC9B2 FASTK GLG1 GALNT13 HOXA10 PLEKHA7 GLT8D2 AXIN2 CSRNP2 MCOLN1 TTYH3
ENTPD7 COA5 LYSMD3 RFX2 AKIRIN2 CACNA2D2 LRRC20 NDST1 CLN3 ABAT FADS3 SORT1 NAGPA POLQ AGPAT5 ZNF12 ZNF611 ALKBH7 RAB36 HPSE MBNL2 SPRTN SKP2 LRIG3 THAP11
LIMCH1 PDE4B KCTD17 FBXO17 KALRN BAIAP2 MRPL20 SREBF2 KLHL21 PEDS1 RNF145 ZNF282 CPAP VMA21 MRPL41 ETAA1 IRX4 HDAC7 ALDH3B1 HERPUD1 NUDT6 MARCHF7 ABCC10

Set: Rupatadine
Link: https://pubchem.ncbi.nlm.nih.gov/compound/133017
